Gene list: TYRO3
Species: Homo sapiens
Database: Harmonizome dataset CM4AI KOLF21J CRISPRi Gene Perturbation Atlas
Description: TYRO3 protein tyrosine kinase. The gene is part of a 3-member transmembrane receptor kinase receptor family with a processed pseudogene distal on chromosome 15. The encoded protein is activated by the products of the growth arrest-specific gene 6 and protein S genes and is involved in controlling cell survival and proliferation, spermatogenesis, immunoregulation and phagocytosis. The encoded protein has also been identified as a cell entry factor for Ebola and Marburg viruses. [provided by RefSeq, May 2010] (NCBI Entrez Gene Database, 7301)
Set type: gene perturbation
Association: gene-gene perturbation associations by differential expression of gene A following perturbation of gene B
Measurement: gene expression by RNA-seq

Increased expression (229):
MCEMP1, PRODH2, PKP1, KRT23, GSTM5, DAPP1, OR2J3, PAX6, OLIG2, SULT1A3, LRG1, CELA3A, SYBU, NDRG1, HRH4, PDE6C, OR11H6, LIPN, IZUMO3, TMEM176A, TNFRSF6B, BTC, PGAM4, UCN3, MT1HL1,
PTGER4, SLC1A7, NLRP10, UMODL1, KCNE1, TRIM42, S100A4, NPIPA8, CRYGB, BFSP2, ABCG5, TPSD1, SLC30A4, GRIA2, LBP, TNFSF18, SHCBP1L, GPR20, HCRTR2, GFI1, TRPV3, TRPV5, MPL, LOC124901449, JAML,
TBXT, GBP3, SOHLH1, TRPC7, TCERG1L, ELOVL3, FIMP1, SMLR1, PAPOLB, SPATA46, TAFA3, POFUT4, LRTM3, DRC5, SMIM32, WASH8P, C1orf232, IHO1, MAJIN, DIPK1C, DYNLT4, SAG, XKR3, NHLRC1, NR1I3,
ANXA10, CKM, CLEC3A, CLDN2, TUBA3E, PTPRQ, PRB2, RAET1E, KLRF1, PRR4, LY6K, UGT2B7, GATA4, CNTN6, LRRN4CL, UGT2A1, ASIC3, HAL, STARD6, EXOC3L1, HBA2, CLEC14A, C11orf91, PAG1, C2CD4B,
PCDHGA4, MUC16, P2RX2, PDZRN4, FBXO40, CALML6, FAM135B, MAEL, PSORS1C1, DCAF8L2, FGA, TTC9B, GBA3, SMIM22, THTPA, DPRX, GPR12, TDRD10, PLET1, CT55, KCNK4, LRRC46, PKDREJ, MAB21L3, CGB7,
POU2AF1, TIGIT, FUT6, RBM20, IDI2, METTL21C, AKR7A3, NKX6-2, ELAC2, GRIFIN, NMUR1, DKK1, SPACA4, TRIML1, BTG4, SIDT1, CYP27B1, MEIG1, ANXA2R, PHOX2A, RHAG, GFRAL, NR5A1, IP6K3, ZIM2,
DAPL1, MAGEA12, IFNK, OR10G8, ANGPTL3, NLRP7, GPD1, PCDH8, USP17L7, TNFRSF10A, PCDHGB7, KIF27, BTNL9, NR1I2, H2BC13, KIAA0319L, CA5B, CHMP2A, DNAH17, COA3, MEX3A, PDCD5, R3HDM2, TNFRSF13C, CCDC3,
PINX1, FAM161A, FBXO43, MAML1, TEAD3, ZMYND11, GTPBP4, C1RL, MCMDC2, ARG1, PTGS1, ERO1B, TMX2, MTOR, SPTBN2, ADARB1, SH2B2, DST, AACS, ZSCAN25, FLVCR1, FOXJ2, DIO2, NAA25, CNOT6L,
ATM, ZNF230, PTEN, PSTK, BRWD1, EFCAB13, PKM, METTL18, CCDC141, ZIC2, SUPT5H, MOSPD3, NOVA2, SMIM41, COL8A1, PSMB4, VAMP8, FGD4, PI4KA, TRDMT1, LRCH1, DCP2, MBD1, TSSC4, MALRD1,
ELF2, FOXN3, RBMX, SLC22A15

Decreased expression (123):
- DPH1 (diphthamide biosynthesis 1)
- NAP1L5 (nucleosome assembly protein 1 like 5)
- VSTM2B (V-set and transmembrane domain containing 2B)
- LONRF2 (LON peptidase N-terminal domain and ring finger 2)
- THSD1 (thrombospondin type 1 domain containing 1)
- GPAT3 (glycerol-3-phosphate acyltransferase 3)
- KCNK7 (potassium two pore domain channel subfamily K member 7)
- PAQR9 (progestin and adipoQ receptor family member 9)
- SEZ6 (seizure related 6 homolog)
- EPHB2 (EPH receptor B2)
- ITGB1BP2 (integrin subunit beta 1 binding protein 2)
- MSX1 (msh homeobox 1)
- NPIPB9 (nuclear pore complex interacting protein family member B9)
- LAIR1 (leukocyte associated immunoglobulin like receptor 1)
- DLC1 (DLC1 Rho GTPase activating protein)
- SLC12A4 (solute carrier family 12 member 4)
- CLEC4G (C-type lectin domain family 4 member G)
- GUCY2F (guanylate cyclase 2F, retinal)
- CEACAM16 (CEA cell adhesion molecule 16, tectorial membrane component)
- BATF2 (basic leucine zipper ATF-like transcription factor 2)
- SPHK1 (sphingosine kinase 1)
- LPAR5 (lysophosphatidic acid receptor 5)
- ADH1A (alcohol dehydrogenase 1A (class I), alpha polypeptide)
- RFPL2 (ret finger protein like 2)
- IL17B (interleukin 17B)
- PGLYRP1 (peptidoglycan recognition protein 1)
- GPR183 (G protein-coupled receptor 183)
- KLK7 (kallikrein related peptidase 7)
- RBM24 (RNA binding motif protein 24)
- SERTM2 (serine rich and transmembrane domain containing 2)
- CCDC177 (coiled-coil domain containing 177)
- FYB2 (FYN binding protein 2)
- LOC124902436 (talanin)
- PCDHAC1 (protocadherin alpha subfamily C, 1)
- GOLGA8K (golgin A8 family member K)
- LRRK2 (leucine rich repeat kinase 2)
- FAM209A (family with sequence similarity 209 member A)
- DRD3 (dopamine receptor D3)
- GRIN3A (glutamate ionotropic receptor NMDA type subunit 3A)
- PCDHGC3 (protocadherin gamma subfamily C, 3)
- JMJD7 (jumonji domain containing 7)
- SLC66A3 (solute carrier family 66 member 3)
- MADD (MAP kinase activating death domain)
- CLIC2 (CLIC family member 2)
- SPACA9 (sperm acrosome associated 9)
- SPATA45 (spermatogenesis associated 45)
- OVOL1 (ovo like transcriptional repressor 1)
- LDHAL6A (lactate dehydrogenase A like 6A)
- KCTD11 (potassium channel tetramerization domain containing 11)
- SEL1L3 (SEL1L family member 3)
- C22orf15 (chromosome 22 open reading frame 15)
- C1orf116 (chromosome 1 open reading frame 116)
- FSAF1 (40S small subunit processome assembly factor 1)
- C19orf85 (chromosome 19 open reading frame 85)
- ABCF2 (ATP binding cassette subfamily F member 2)
- RALB (RAS like proto-oncogene B)
- ARHGAP23 (Rho GTPase activating protein 23)
- GNAZ (G protein subunit alpha z)
- CUTC (cutC copper transporter)
- LYSET (lysosomal enzyme trafficking factor)
- GNRH1 (gonadotropin releasing hormone 1)
- SPX (spexin hormone)
- C17orf100 (chromosome 17 open reading frame 100)
- FMO3 (flavin containing dimethylaniline monoxygenase 3)
- CAMK2D (calcium/calmodulin dependent protein kinase II delta)
- SYNGAP1 (synaptic Ras GTPase activating protein 1)
- PANK4 (pantothenate kinase 4 (inactive))
- MBLAC2 (metallo-beta-lactamase domain containing 2)
- PTPRN2 (protein tyrosine phosphatase receptor type N2)
- TMC7 (transmembrane channel like 7)
- MAP2 (microtubule associated protein 2)
- IKZF5 (IKAROS family zinc finger 5)
- TARBP1 (tRNA guanosine 2 -O-methyltransferase TARBP1)
- UFM1 (ubiquitin fold modifier 1)
- HCLS1 (hematopoietic cell-specific Lyn substrate 1)
- RIPPLY2 (ripply transcriptional repressor 2)
- ENGASE (endo-beta-N-acetylglucosaminidase)
- PALD1 (phosphatase domain containing paladin 1)
- BCL3 (BCL3 transcription coactivator)
- CTNND2 (catenin delta 2)
- HIPK1 (homeodomain interacting protein kinase 1)
- EPS8L1 (EPS8 signaling adaptor L1)
- MEX3D (mex-3 RNA binding family member D)
- AK8 (adenylate kinase 8)
- MYO3B (myosin IIIB)
- ARID5A (AT-rich interaction domain 5A)
- NAA38 (N-alpha-acetyltransferase 38, NatC auxiliary subunit)
- FLRT2 (fibronectin leucine rich transmembrane protein 2)
- RNGTT (RNA guanylyltransferase and 5'-phosphatase)
- DCHS1 (dachsous cadherin-related 1)
- POGK (pogo transposable element derived with KRAB domain)
- APP-DT (APP divergent transcript)
- FHAD1 (forkhead associated phosphopeptide binding domain 1)
- OLFML3 (olfactomedin like 3)
- TRIP4 (thyroid hormone receptor interactor 4)
- MIER2 (MIER family member 2)
- DDX10 (DEAD-box helicase 10)
- PRRG4 (proline rich and Gla domain 4)
- MRPL22 (mitochondrial ribosomal protein L22)
- MNMIP1 (manchette microtubule inner protein 1)
- GIPR (gastric inhibitory polypeptide receptor)
- SCN2A (sodium voltage-gated channel alpha subunit 2)
- ZMIZ1 (zinc finger MIZ-type containing 1)
- CREBL2 (cAMP responsive element binding protein like 2)
- MAP3K9 (mitogen-activated protein kinase kinase kinase 9)
- CASP7 (caspase 7)
- PPT1 (palmitoyl-protein thioesterase 1)
- ZNF337 (zinc finger protein 337)
- EEF1AKMT3 (EEF1A lysine methyltransferase 3)
- FAM227A (family with sequence similarity 227 member A)
- ABCG1 (ATP binding cassette subfamily G member 1)
- POLR1B (RNA polymerase I subunit B)
- PF4 (platelet factor 4)
- POLR3A (RNA polymerase III subunit A)
- ARHGAP9 (Rho GTPase activating protein 9)
- SORCS1 (sortilin related VPS10 domain containing receptor 1)
- RSAD1 (radical S-adenosyl methionine domain containing 1)
- DUSP7 (dual specificity phosphatase 7)
- ACADL (acyl-CoA dehydrogenase long chain)
- NPB (neuropeptide B)
- ZNF138 (zinc finger protein 138)
- TRIM58 (tripartite motif containing 58)
- INTS9 (integrator complex subunit 9)
